# BMS-265246

Organism: Homo sapiens
Source: Harmonizome dataset LINCS L1000 CMAP Chemical Perturbation Consensus Signatures
Set type: small molecule perturbation
Association: gene-small molecule associations by differential expression of gene following small molecule perturbation
Measurement: gene expression by L1000 assay

Increased expression (2):
TPM1, DNAJC15
